Organism: Homo sapiens
Source: Enrichr library LINCS L1000 Chem Pert
Set type: genes differentially expressed after treatment with a drug or compound
Resource: https://clue.io/

Up-regulated or higher (91):
CYP2W1 EIF3M CDC25B GRN GHR SPINK2 ACVR1 APOE NPRL2 CD53 EIF5A FLJ42627 SKIC2 COLGALT2 RADX STX1A IDH2 ERLIN1 GADD45B PTK2B HSD17B11 GRID2 PLCE1 CPA4 RHO
PPP1R14B B9D2 ACO2 ARHGAP33 GUF1 RBM15B CBLL1 CLEC7A DDX4 ALDH18A1 SNCA ALDH3A2 PUM2 ARF6 DHRS2 AKR1C2 CDKN2D ATP2B3 GYG2 CCDC92 NKAPD1 CT62 EDA DSG2 MNAT1
CDC14B PPP1R17 NOTCH1 ABCA4 TANK JUN CACYBP ENPP1 SLC2A6 IQGAP1 CD55 EPM2A C2CD5 AP1S1 APC2 DYNC2LI1 PKLR CPD TCP11L1 ABCC4 SPAG7 MRM1 C19orf53 TENT4A ABCC6
HEG1 DCAF11 HNRNPA3 DACT1 ASRGL1 CCNA2 GTPBP1 HBB CDHR1 CROCC TLCD3A LHX1 AKT1 RRP8 EDDM3B ZNF132

Down-regulated or lower (21):
- NR0B2 (nuclear receptor subfamily 0 group B member 2)
- HSPG2 (heparan sulfate proteoglycan 2)
- ME2 (malic enzyme 2)
- NR0B1 (nuclear receptor subfamily 0 group B member 1)
- KRT19P2 (keratin 19 pseudogene 2)
- ITIH4 (inter-alpha-trypsin inhibitor heavy chain 4)
- LILRB3 (leukocyte immunoglobulin like receptor B3)
- CD4 (CD4 molecule)
- ODR4 (odr-4 GPCR localization factor homolog)
- HOOK2 (hook microtubule tethering protein 2)
- OXCT1 (3-oxoacid CoA-transferase 1)
- DDX5 (DEAD-box helicase 5)
- CCND2 (cyclin D2)
- P4HA2 (prolyl 4-hydroxylase subunit alpha 2)
- CBLN1 (cerebellin 1 precursor)
- ANO10 (anoctamin 10)
- ZNF329 (zinc finger protein 329)
- DKK3 (dickkopf Wnt signaling pathway inhibitor 3)
- INKA2 (inka box actin regulator 2)
- CNOT4 (CCR4-NOT transcription complex subunit 4)
- ATP6V0C (ATPase H+ transporting V0 subunit c)

Gene list: CPC001 VCAP 24H-rottlerin ncgc00025228-11-10.0
